Organism: Homo sapiens
Source: Harmonizome dataset LINCS L1000 CMAP Chemical Perturbation Consensus Signatures
Set type: small molecule perturbation
Association: gene-small molecule associations by differential expression of gene following small molecule perturbation
Measurement: gene expression by L1000 assay

Increased expression (251):
DPF3, MYL1, SOSTDC1, GABRB1, DSCR4, MYL4, FAM90A1, MRPL40, CRKL, BLM, MAPK10, USP18, ECE2, WRAP53, ADAMTS12, POLR2C, NEU3, HEXIM1, FYB1, ZNF507, G6PC2, FAM120C, UBAC1, COX8A, TXN2,
TERF2IP, ADTRP, ERCC6L, SNTA1, NECAP2, HAUS5, MAPK1, CSTF2, MED9, SNRNP25, GALR3, ACTG2, CAMK2B, KREMEN2, CYSLTR2, SSX2IP, GAL, DGKG, KIF4A, IFIT1, MVB12B, AHDC1, COL8A2, SP140L, NTNG1,
SAFB2, ATP1B2, CSF1R, LOC100130331, KIF20B, GALNS, MGAT4A, PPP6R3, UFD1, CDC27, GDF9, PRDM12, GRIN2C, FAU, KCNN3, CTSW, PIN4, CA7, CCR4, NALF2, PSMC2, MT3, TEX15, CD101, ATP5F1B,
MRNIP, TYW1, CCL5, PDK2, ORC3, CCDC88A, KCNH2, PRAMEF10, CRYGA, KIRREL1, SHQ1, NXPH4, EFHC2, HCRTR2, OR1F1, FGF14, SRRD, PDE8B, EPCIP, CENPA, SRPK3, IFIT5, FCER1G, KIF20A, NALF1,
HHEX, TYROBP, SMAD5-AS1, RHPN1-AS1, XPNPEP3, HIVEP3, CTSG, GRIA4, UQCR10, NFS1, BBS4, OTUB1, CCDC15, SMG8, SLC1A1, MAGEB2, RSPH14, SNAP29, M6PR, MIS18A, CNR2, VPS33B, C2CD3, CCNT1, FGD6,
GID8, LINC00474, DNAH9, SOD1, KEL, RPS28, SLC25A12, PRODH, BCO1, ZNF280A, ZCWPW1, IFIH1, REG1A, TTI2, PPP2R5D, CHST10, ZCCHC2, SEC14L5, SENP5, TMEM51, ISG15, PSMD12, AGO3, RGS19, RAB26,
OR7E24, ZBTB24, STAB1, CNP, TAAR3P, CDCA8, NEMP1, ZNF280B, RANBP10, BEST2, ATOH1, TRIM14, LINC01587, MYOG, IPPK, RNF123, ARHGAP25, PTTG1, MAP2K3, CSNK2A2, NDN, IL10RA, LMOD1, ART1, POLR2L,
BLVRB, H4C1, PCNT, STAB2, C1QB, PIERCE1, ZNF174, PARP8, CEP104, SLC45A2, CST7, RNASEL, ACSBG1, ITGB1BP2, NPAP1, DNAH6, UGT2A3, SYNCRIP, REEP2, GYPB, IFNA14, TPD52L2, SULT4A1, ITM2C, IGSF1,
RHCE, CA5A, IFIT2, ATP6V1E1, DDX49, CXCL10, RNASE3, CACNG1, FKBP15, SDHA, TK1, ZNF394, VSTM4, HSPA14, NEK2, TREM2, LDB1, USP15, NKRF, VPS11, GUCA2B, AMOT, POLB, ACHE, XPO4,
LYST, HLA-DOA, KCNJ16, GABARAPL2, IPO13, TAS2R3, ZW10, ADORA3, KRT32, CREG1, VASH1, HOXC11, UNC5B, IFNA21, GZMK, ELOA, DYNLRB1, CD164, COPS7A, KPNA1, PRLR, ANGPT4, HMGXB3, NCAPH, DNAI4,
PEBP1

Decreased expression (191):
RBM6, BAZ2B, SEH1L, PGGHG, VGLL3, CLASRP, DMC1, VCPKMT, SLC30A9, SEMA3C, PLXNB1, IRF4, GSDME, RASAL2, HNRNPDL, MAP4K5, ARID5B, NEAT1, C1orf56, C14orf93, AMIGO2, MUC1, IVNS1ABP, LDLR, IER3,
NEDD9, SOX4, POMT2, BBIP1, TRIB1, TCP11L1, MCL1, PDXK, SOS2, NAB1, TSPAN3, TRIP10, MGAT2, CTCF, RMND5B, GNPDA1, SLAMF7, MAP2, IGF1R, KCNK1, PTBP2, CYTH3, NOAZFP, TTC9, TNFRSF14,
TGM1, S100A2, TMEFF1, MYC, SETDB1, UBASH3A, PANK2, ENC1, RTRAF, MICALL1, WDR43, E2F3, PLCB1, CLCC1, TSC22D3, SPTBN2, KLK10, TSPAN14, FAM149B1, BICD1, ARAP3, EPS8L2, DAPP1, HKDC1, NKTR,
AMOTL2, GTF3C5, NAMPT, INKA2, HNRNPH3, CUEDC1, FHL2, PLEKHA6, PIEZO2, LAMC2, FMNL1, PPRC1, TMEM33, BHLHE40, IBTK, CETN3, MARCKS, TMEM50A, NCBP3, IRAK1, PEA15, ABCA5, IRS1, SCNN1A, DKK4,
AGFG1, HOXC13, SPG11, ITGB8, SMAD2, AP1G2, IL4, AFDN-DT, LIF, RHOQ, TAOK1, PDE1A, NUCKS1, SGSM2, CASP8, MYRF, R3HDM2, RAB28, PRKD1, RAB27B, PADI3, MOCS1, SERPINE1, LILRB3, WARS2,
ADGRG1, AACS, PCDHB12, SULT1C2, RAB2A, SP2, MEX3C, QKI, XBP1, UNC45A, CD55, IL36A, ESF1, FAS, TJP2, ZNF587, RUNX1T1, P2RX4, DVL1, C4BPB, FEZF2, SLC20A1, ALPP, TECPR2, OPA3,
IDUA, WDR6, NAT9, NGF, PRDM5, APOBEC3F, TMBIM4, LRFN3, CATSPERZ, PODNL1, MTMR2, CTBP1, SLC67A1, OGFOD3, KATNBL1, ZC2HC1A, HNRNPA3, PER1, SMYD2, PRDX4, PTGIS, TLCD3A, RUFY2, KRT14, L2HGDH,
PRND, PHLDA2, SEMA3B, KHNYN, CTC1, POLR3D, AOPEP, CDK5R1, ADAM17, F7, SLC19A2, DMAC2L, ZNF146, MMP19, SLC7A11, LAPTM4B

Gene set: BRD-K59893572
